Organism: Homo sapiens
Source: CM4AI KOLF21J CRISPRi Gene Perturbation Atlas, Harmonizome

Up-regulated genes (239):
ABCA13, ACSM4, AHSG, AICDA, AKR1C8, AMH, ANGPTL7, ANKRD33, ANKRD61, ANXA10, ANXA7, ANXA9, APOA2, ATP11B, ATP6V1E1, ATP7A, B3GNT3, BCAP29, C11orf91, C1orf54, C1orf56, C2orf80, C5AR2, C5orf46, CAGE1,
CARD9, CBLN3, CBX4, CCAR2, CCDC194, CCDC81, CCDC83, CCDC88C, CCNB3, CD177, CD200R1, CD22, CD86, CDH5, CDKN1B, CEP295NL, CFAP61, CFC1, CFHR4, CHFR, CHRNA6, CHRNB2, CIMIP4, CLASP2, CLTRN,
CNR2, CORT, CSTL1, CTXND2, CXCL16, DAW1, DDX1, DDX43, DEF6, DMD, DNAH5, DNAJB13, DNAJC5G, DND1, DOK7, DPRX, DVL2, DYNAP, EFCAB12, EFNA2, EGFL6, ELK1, EPHA10, ERICH5, ERVW-1,
ETV7, F2RL3, FABP9, FAM81B, FASN, FDFT1, FIBIN, FIMP1, FOXA2, FPR1, FZD6, GABRG1, GABRQ, GADL1, GJD2, GLS2, GPER1, GPR75, GSC, GTF2A1L, GTSF1, HCRTR2, HEATR9, IL17C, INTS3,
IRF9, LDB2, LGALS4, LOC124904542, LRRC38, LRRC3C, LTB4R2, MAFK, MB, MEIG1, MESP1, MFAP4, MGAT5, MGRN1, MIDEAS, MINDY4B, MMGT1, MOGAT3, MUC1, MUC5B, MUSTN1, NAA11, NGFR, NLRP10, NPAT,
NR5A1, NTMT2, NUBP2, NUTF2, NWD2, OPALIN, OR14J1, OR51B5, OR56A4, OR6F1, P2RY6, PANO1, PAPOLB, PCDHGA4, PEX5, PGM5, PIK3C2G, PKD1L1, PLET1, PNLDC1, POF1B, POU2AF1, PPP1R14D, PRDM1, PRND,
PROZ, PSD, PSMA8, PTK6, PTPRH, RFPL3, RFX6, RHEX, RIOX2, RNF133, RNF39, RNF40, RORC, RPL4, RSBN1L, RSPH1, RXFP1, SAA4, SAG, SAMD5, SCGB3A1, SCN10A, SCRT2, SERF1A, SERPINB3,
SERPINB8, SERPINC1, SHANK3, SIRPG, SLC1A7, SLC23A1, SLC6A13, SLCO2B1, SLFN14, SLX1A, SMCO3, SNTG1, SNX18, SOWAHB, SPEF1, SPHK1, SPINK1, SPINT4, SPMIP11, SPRR2F, SPRY4, ST7L, SV2B, TBC1D10C, TBC1D22B,
TBX22, TCF3, TEKT1, TERB1, TGM6, TLDC2, TLR3, TMC2, TMEM132E, TMEM14C, TMEM203, TMEM31, TMT1B, TMTC2, TNFSF15, TNR, TOPAZ1, TP53INP1, TPPP3, TPRG1L, TREH, TSBP1, TSGA13, UBA2, UST,
VAV1, VCF1, VCX3A, VWA3B, WDFY1, ZBTB18, ZC3H11C, ZNF132, ZNF133, ZNF655, ZNF658, ZNF705D, ZNF843, ZXDB

Silenced gene: ZNRF3
